# AA-49-BD04_10uM

Organism: Homo sapiens
Source: Harmonizome dataset NIBR DRUG-seq U2OS MoA Box Gene Expression Profiles
Set type: drug perturbation
Association: gene-drug perturbation associations by differential expression of gene following drug perturbation
Measurement: gene expression by RNA-seq

Dose=10uM, Purvalanol A, CDK1/Cyclin B Inhibitors;Dual-Specificity Tyrosine-(Y)-Phosphorylation Regulated Kinase (DYRK) Inhibitors;CDK2/Cyclin A Inhibitors;CDK4/Cyclin D1 Inhibitors;CDK2/Cyclin E Inhibitors;CDK5 Inhibitors targeting CHUK, CCNA1, CCNB2, CCNE2, CCNB3 (Novartis, 456214)

Increased expression (245):
ID1, EIF4EBP1, NNMT, CCND2, HSPA1A, CDPF1, FTH1, AIG1, NUPR1, KRT18, CAV1, TIMP1, ATF4, TMSB10, CSNK2B, SLC1A5, NME1-NME2, ZNF593, TRMT112, MT1E, CSNK1E, NPC2, RHOF, MPG, TOLLIP,
MYL12B, GDF15, SH3BP4, LY6E, HDAC5, TMEM219, RHBDD2, MT2A, AKR1A1, RPLP2, PEX39, SERF2, SCARA3, SNU13, DNPEP, SPNS1, P4HTM, ATP6V0B, MXD4, HEBP1, YBX3, ATP6V0E1, SLC3A2, ARPC1B, TXNRD1,
FRG2C, PARD6G, NME2, BEST1, TMEM54, LSM2, TSTD1, HINT1, PHGDH, SSR3, TSEN15, NXN, IL18, PTPRK, RPL36AL, SCAF1, CISD3, LAMTOR2, NQO1, ELOB, PCK2, FAM177A1, CARHSP1, SLC48A1, CASP4,
TRPT1, GOLT1A, CCND1, COX6A1, BAD, BAG1, CYP4F3, MAFF, PSMG4, ITM2C, GRHPR, NOP10, IER3IP1, FAU, RBM42, FAM174C, C1orf50, HMOX1, CHAC1, GLRX, NUDC, TEAD4, PRDX5, TNIP1, TOMM5,
CD63, SNAPC1, RPLP1, EIF3D, GGT1, RPL36, KISS1, BCL2L1, RAB5IF, RBFA, APRT, PRKD2, SMIM29, TPD52L2, SF3B6, SNX8, ISG15, PTRH1, GPR153, PHC2, AGPAT2, CYSTM1, RPS24, TPT1, CDK2AP2,
EMC3, DHRS3, MRPL18, COPRS, OSTC, AK2, RAD51C, TMBIM6, RSL24D1, ATP5IF1, CIB1, RBM14-RBM4, GSDMD, UBXN1, COG3, NPDC1, SERPINB1, RNF181, ABCC3, LETM2, RNPEPL1, CHURC1, LCE1C, CST3, AUP1,
UFD1, CHPF, S100A6, TRIB3, CBR1, PSMB8, SUGCT, NDUFB4, MAX, REEP5, MFF, ACD, CLPP, RGS9BP, TMED3, COX7A2L, PRCD, POLDIP2, GABARAPL1, KRT81, CLN6, VMA21, BCAT1, IGBP1, BAZ2A,
FTL, DDIT4, MRPL40, GSTO1, ANKRD11, RPL22, MAL2, STARD3, ATP5F1E, SLC39A3, ITPA, NDUFC2, PLCD1, PCID2, UBL7, PRDX4, NMRK1, SUN3, AURKAIP1, NME1, TMEM9, PSMB2, WDR54, FBXW5, FBXO17,
EIF2B2, YIPF2, MRPS34, HSPA1B, VRK3, POMGNT1, UROD, DHRS11, RPA3, DNAJC4, CLMB, TMEM134, ECI1, HERPUD1, RPL38, CHURC1-FNTB, TGM2, NCBP2AS2, RHPN1, ROBO4, RPSA, SELENOW, HINT2, PLPP5, MEX3B,
BROX, YIPF3, PNPLA4, ARPP19, RPL3, TXN2, NUDT8, COX5A, CCS, AMIGO2, LSM10, PSMB1, EIF1AD, COA4, ZBTB25, VPS25, ANXA1, ENAM, ZNF530, ATP6V1E1

Decreased expression (470):
DHRS2, KRT75, RRM2, ACTG1, AP1M2, TPM1, RBM3, PIF1, HNRNPD, PRPF8, CALB2, TUBB4B, TBCD, TPI1, CDC20, PDXK, SLC12A7, PHF19, PTMA, MCM7, POTEF, BIRC5, MYH9, REXO2, EDN2,
TUBB, THY1, CNN1, GADD45B, SFPQ, MCRS1, RNF103-CHMP3, PMF1-BGLAP, ESYT1, MARCKSL1, TROAP, GLS2, USP39, CALR, JPT1, COL1A1, SCD, LMBR1, SERPINH1, ADGRG1, HNRNPA1, ENO1, PDLIM1, RPL22L1, UQCC2,
ECHS1, UBE2C, HNRNPDL, HDLBP, CXCL14, NDUFAF8, COL16A1, TUBB2B, TEF, DHCR7, MAGED1, PSRC1, MXD3, MYL6, CD151, PRR11, HSP90AB1, PLK1, PSMD3, STMN1, TRAP1, PFKP, TMEM132A, ARL4C, CLDN4,
HDGF, PIMREG, PLCXD1, TACC3, MKI67, LRPAP1, MAB21L4, ANAPC15, ARHGEF40, DDAH2, CRABP2, PI4KA, HYAL2, CHD4, LMNA, HAPLN1, SMARCB1, PTRHD1, CCDC167, SSC4D, TGFBI, PFDN1, AHNAK2, LOXL1, JUND,
FASN, VPS72, ARHGEF39, MFAP2, NES, STEAP3, DMAC2, CDCA3, COL4A2, PLEKHG3, EIF3B, RTL8C, CCNI, BMP1, CLU, CDCA8, NUP188, CSE1L, MICALL2, MCM3, USP5, EEF1A2, TAGLN, XRCC6, KPNB1,
THOC6, RABAC1, MFSD2A, MVD, PDZD2, CLSTN1, LDHA, GSTM4, ANAPC7, SRSF2, RUNX1, GALE, MTHFD1, GPC1, CDKN3, L1CAM, KRT17, MUSK, PLEKHO1, FDFT1, HNRNPAB, MAGED4B, KTN1, ATAD3A, LARP6,
MAP1B, JUN, LRRC20, MRGBP, MMP24, HSPA5, EIF2S3, UBE2J2, TRIM28, EDARADD, KIFC1, PSMC3, DNAJC5, HNRNPA0, ATP5MC1, SMTN, TMSB4X, MICOS10, TOP2A, NPPB, CALM2, LRRN1, TPST2, METRNL, GNB1,
CCDC3, HSPB1, CBX2, TNNT1, MICALL1, POFUT2, NR1D1, FSTL1, WNT6, MXRA8, MED24, PTBP1, ERG28, SSU72, GLIPR2, ELAVL1, AURKA, PPP1CC, FTSJ3, RING1, COTL1, CNN3, HSP90B1, SUN2, ATG4B,
REPIN1, TRPC4AP, DYSF, SPARC, TAF6, NME4, PEF1, HNRNPA2B1, DPYSL3, CA12, IMPDH2, LAMA5, TARBP2, TAGLN2, LINC02762, ADI1, CAPN2, PQBP1, KAT5, SEPTIN3, CD70, KIF2C, UBE2L3, NUCKS1, PIEZO1,
IRS1, LPIN1, PTPRF, ACO1, NT5DC2, OSGEP, ANXA2, TLN2, HJURP, NCAPD2, EFNA4, DHX9, NAPRT, EXTL3, EXOC3, SPTB, MSMO1, CENPF, GALNS, NAP1L4, ATAD3B, VIM, MEPCE, FADS2, SERTAD3,
PPM1G, ACKR3, KIF4A, CDKN2C, ISOC2, CENPM, POLR2E, CPA4, NELFCD, IER3, PSMD8, BMP4, KIF20A, RNF26, RAP2B, HCFC1, CCT7, GP6, FZD2, SUMO2, POMT1, TGFB2, XPO1, ACADVL, ADD1,
YWHAQ, ARL6IP1, SNRNP200, GALNT17, PCBP2, PDLIM7, PMPCA, LRRC8A, DEF8, LYPD1, ZNF467, NOMO2, TIMM8B, PPP1CA, VCP, ZNF444, PKM, SMARCA4, FIBCD1, WDR62, LSM7, E2F4, CCL26, COL5A1, CCNB1,
MVK, MRPL48, RUVBL2, BIK, BABAM1, SLC25A10, MN1, WNT11, PLCE1, KLHDC4, UBA1, VDAC2, AHNAK, TMED1, MMP2, CHST12, NFKBIA, SUV39H1, STRA6, SLC66A2, AURKB, OS9, HEXIM1, HMGB3, SYNPO,
HERC2, NT5C3B, HMGCS1, RPS28, COQ5, FXYD6-FXYD2, CHLSN, TNS3, PXDN, SMAD6, ARL2, HUWE1, NIPSNAP2, SLC5A6, SIN3B, SEPHS1, CHKA, SLC35B2, L3MBTL2, SPAG5, MROH6, IL32, CKAP2L, SLC4A2, MPP2,
SLC71A2, CDCA4, SRSF1, TTF2, OXSR1, PGRMC2, CKAP5, ATXN2, HAPLN3, OBSL1, DNAJC9, DOLPP1, TAFA5, SOX4, GTF3C1, LMAN2, FOXO6, TPX2, FAM110A, RBM39, CDCA2, PRC1, LAPTM4B, TPGS1, QTGAL,
EIF4G2, TUBGCP2, SREBF1, RIOX1, RPL21, IGFBP5, PLPP4, LCTL, NDUFB10, HOMER3, GLB1, TBC1D31, WFS1, PPIE, NCAM1, BMS1, FOXS1, SERPINE1, ARVCF, PSMD2, SAPCD2, MAP3K7CL, TLN1, TK1, EIF3C,
U2AF2, CDC25B, FSCN1, WFDC3, ETF1, MYBBP1A, ADORA2B, SOX18, SPAG7, PCLAF, TFRC, QPRT, CHD1L, S100A2, YLPM1, ELP4, CREB3L1, TRMU, ILF3, PGRMC1, KNSTRN, PAFAH1B3, TUFT1, OLFML3, SF3B3,
DNAJC1, ZMPSTE24, TRAPPC12, OGDH, CYTH2, ORMDL3, UQCRC1, PLAUR, BABAM2, DNAJC30, EIF4A2, USP22, FHOD1, BOK, NFIB, ASMTL, TNFSF9, UQCRC2, SRSF3, BUB1B, ARHGAP19, KPNA2, PIANP, CFDP1, SLC29A1,
HNRNPH3, HYAL3, EXO5, IMPA2, GPR162, CMTM3, SUGP2, SEPTIN6, ZSWIM1, TAF8, ARSI, FZD1, RARRES2, NRDC, SLC25A1, SNRPA, HBP1, FJX1, FRMD6, ARHGEF10

Link: https://pubchem.ncbi.nlm.nih.gov/compound/456214
